# Stochastic Chaotic Dysregulation Clonal GSE128775 1

Organism: Mus musculus
Source: Enrichr library RNAseq Automatic GEO Signatures Mouse
Set type: genes differentially expressed between conditions of a GEO RNA-seq study

Up-regulated or higher (250):
Sphk1, Zfp217, Cwc22, Ogfr, Ccdc34, Ccdc6, Usp18, Hk3, Gtse1, Igtp, Erf, Mlxip, H2bc24, Psmb9, Tap1, Mtmr4, Bst2, H3c6, Angptl2, Arhgap24, Iigp1c, Man1b1, Fhod3, Ube2l6, H4c16,
Tgtp2, Rnf31, Trim30a, Sfmbt1, Xaf1, H2-T23, Rnf114, Adar, Gm14296, Mxd3, Zbp1, Entpd7, Arnt2, Mastl, Parp9, Kif22, Bahd1, Mrps5, Pcdh18, Tap2, Oser1, Oas1a, Ltk, Slc35c1, Gvin-ps2,
Zfp931, Dgat2, Zfp341, Tbkbp1, Fitm2, Ifit1, Derl3, Cdc42ep2, Kdm5c, Gm14130, Znfx1, Camsap1, Irf7, Sdf2l1, Scnn1b, Pla2g4c, Ttl, Edem2, Prkra, Nanos1, Nol4l, Fam110d, Plekhg3, Knop1, Cyp26b1,
Ncaph, Rnf144a, Skint2, Rgs19, Itpka, Abtb2, Snap23, Kcnk5, Mex3d, Mgme1, Axin1, Gtf3c5, Helz2, Tmem132a, Notch3, Daxx, Ifi44, Tti1, Lipg, Zfp758, Hspa5, Ifi44l, Hspa1b, Rtp4, Polr3k,
Zscan29, Sp3, Xkr5, Brd3, Mapk8ip1, Bid, H3c11, H2bc8, Panx1, Kif20a, Gbp7, Sgk1, Lars2, Mov10, C1qtnf1, Psma7, Rbm38, Rab15, Ube2c, Hyal2, Cdc25b, Egln2, Sox13, Col9a3, Efna2,
Dolpp1, Oip5, Gzf1, Coro2b, Apol9b, H4c1, Atg13, Gm14288, Knstrn, Acot1, Gpr21, Psmb8, Unc119b, Stk40, H2-T22, Stk35, Tox3, Irgm2, Nelfb, Epha7, Duoxa1, Nsl1, Nfya, Cd274, Agps,
Mogat2, Rassf1, Oas2, Bub1b, Col27a1, Ada, Ttc9c, Bloc1s6, Traf4, Dtx3l, Traf6, Neurl1b, Cxcl10, Cdca4, Bhlha15, Gbp10, Sack1d, Rsad2, Duox1, Ifit2, Ttc17, Vps37b, Stk17b, Tpx2, Zbtb7b,
Pim1, Dhx58, Spata2, Ssrp1, Dab1, Nusap1, Gpsm2, Ccnb1, Fzr1, H3c4, Tmem38b, Mex3a, H2ac12, Ifi204, Tnfsf10, H4c18, Sbk1, 2210418O10Rik, Itpripl1, Irf9, BC052040, Zfp334, Aurka, Dusp19, Golim4,
Acsbg3, Oasl2, Kcns1, Gle1, Gm12715, Src, Gbp3, Gnao1, Galk2, Oas3, Bub1, Gtf3c4, Syt13, Urm1, Grip2, Lgals9, Pak4, Prr11, Trim25, Fam234b, Dbndd2, Zfp768, Serpina3g, Dact2, H4c6,
Nfs1, Gm4631, Tbc1d20, Lgals3bp, Arhgap11a, Slc26a9, GM15662, H3c8, Slc68a2, Tiam1, Spc25, Ccnf, Cul7, Smyd5, Knl1, Tubb4b, Celf2, Dlgap5, Tbc1d8, Vps18, Herc6, Apol9a, Atg4d, Sox9, Plp2rt

Down-regulated or lower (250):
Aatk, Abca5, Abca8b, Abcc1, Abcc3, Abcg2, Ablim2, Abraxas2, Adamts1, Agk, AI429214, Akr1c13, Alcam, Ang, Ank, Anxa11, Anxa3, Aplp2, Arl15, As3mt, Ascl4, Asrgl1, Atp2a3, Atp6v0a1, Atp8a1,
AU018091, B3glct, B4galnt2, B4galt6, BC023829, Bche, Bnip2, Bpnt2, CAAA01093181.2, Cacna1d, Calml3, Capn11, Catspere2, Cavin2, Ccdc136, Cd38, Cd9, Cdkn2b, Cdon, Cers4, Cfap126, Cfap157, Cftr, CH25-588N10.2, Chrm1,
Cisd1, Clcn4, Cnn3, Cplx2, Cpq, Cracr2a, Crim1, Crispld1, Ctnnd2, Cyp17a1, Cyp24a1, Ddah1, Decr1, Dennd3, Dnajc6, Dock9, Dpy19l4, Dtnb, Dusp15, Dync2h1, Ecrg4, Edil3, Edn1, Efcab5, Efr3a,
Enpp1, Ercc6l2, Extl2, Ezr, Fam13b, Fam228b, Fbxl17, Fggy, Fkbp10, Fkbp14, Flrt3, Fra10ac1, Fut8, Fzd6, Ggct, Ggcx, Glb1l, GM10040, Gm10157, Gm10638, Gm13736, Gm14117, Gm2237, Gm28438, Gm3411,
Gm3636, Gm43110, Gm6430, Gm7285, Gna14, Got1, Gspt2, Gstk1, Gsto2, Hacd2, Hapln3, Hdc, Hlcs, Hmgn3, Hpx, Ids, Ift57, Il10rb, Impa2, Inpp4b, Itih2, Kat2b, Klhl13, Lix1l, Lmcd1,
Lrig1, Lrpprc, Lrrc51, Luzp2, Lyrm7, Mcoln2, Mcts1, Mfsd6l, Micu1, Micu3, Mid2, Atr, Mme, Mmp15, Moxd1, Mrc2, Mrps6, mt-Cytb, mt-Nd1, mt-Nd4, mt-Nd4l, mt-Nd5, mt-Nd6, Mtap, Nipa1,
Nipal2, Nr2c1, Nsdhl, Nsf, Nt5dc1, Ofd1, Oxr1, Pam, Paqr6, Pcca, Pcdhb10, Pcdhb15, Pcdhb21, Pcdhga7, Pdzd11, Phactr2, Phkb, Pigk, Pkd2l2, Plekhb2, Plekhh2, Pnck, Ppic, Ppm1h, Prkab1,
Prkca, Prss41, Ptpn2, Lars1, Pts, Rab12, Rab31, Rabif, Rars2, Rcn2, Rdh5, Rflnb, Rnf14, Rnf144b, Rnf157, Ror2, Runx2, Scgb1b27, Sdc2, Sdhaf2, Sema3d, Sema6a, Spp1, Sgsh, Sh3kbp1,
Sh3rf2, Shisa4, Slc10a3, Slc29a1, Slc41a3, Slc4a4, Slc6a15, Smim19, Smoc1, Snorc, Snx24, Sorl1, Spin2c, Steap2, Stim2, Sting1, Stxbp1, Suox, Svil, Taf4b, Tatdn1, Tbc1d12, Tha1, Tlcd4, Tm4sf1,
Tmem64, Top6bl, Trp63, Trpm6, Tsen15, Txnrd3, Ube2n-ps1, Unc5c, Upf3b, Vamp5, Vcl, Vps8, Vti1a, Vwc2, Wdr7, Wwc1, Wwp2, Zbtb8os, Zcrb1, Zfp286, Zfp300, Zfp605, Zfp85, Zfp983, Zfp991

Study: GSE128775
